Screen: Regulators of autophagy in HEK293T
Species: Homo sapiens
Database: BioGRID ORCS
Description: KO of hit genes results in autophagy deficiencies.
Cells: HEK293T (Embryonic Kidney Cell Line)
Setup: Timecourse, 14 Days
Phenotype: protein/peptide accumulation
Library: GECKO v2 (CRISPRn, knockout, Cas9)
Format: Pool, phenotype screen
Genes scored: 21686
Analysis: MaGeCK
Hit criterion: Score.1 (MaGeCK Score) <= 0.00032317
Study: Morita K (2018), PMID 30093494

Hits (17):
- GABARAP (GABA type A receptor-associated protein): MaGeCK Score 2.47e-13
- PFKM (phosphofructokinase, muscle): MaGeCK Score 2.28e-05
- OXA1L (OXA1L mitochondrial inner membrane insertase): MaGeCK Score 7.51e-05
- PLXNC1 (plexin C1): MaGeCK Score 8.79e-05
- BBS7 (Bardet-Biedl syndrome 7): MaGeCK Score 0.000137
- MIR4714 (microRNA 4714): MaGeCK Score 0.000152
- PRKCA (protein kinase C alpha): MaGeCK Score 0.000191
- MIR3137 (microRNA 3137): MaGeCK Score 0.0002
- AFP (alpha fetoprotein): MaGeCK Score 0.000228
- C1orf185 (chromosome 1 open reading frame 185): MaGeCK Score 0.00023
- SELENOM (selenoprotein M): MaGeCK Score 0.000246
- ACAP3 (ArfGAP with coiled-coil, ankyrin repeat and PH domains 3): MaGeCK Score 0.000275
- ABHD3 (abhydrolase domain containing 3, phospholipase): MaGeCK Score 0.000281
- TANC2 (tetratricopeptide repeat, ankyrin repeat and coiled-coil containing 2): MaGeCK Score 0.000308
- EPB41L3 (erythrocyte membrane protein band 4.1 like 3): MaGeCK Score 0.000317
- SUPT6H (SPT6 homolog, histone chaperone and transcription elongation factor): MaGeCK Score 0.000318
- ZDHHC20 (zDHHC palmitoyltransferase 20): MaGeCK Score 0.000323
